Gene list: CPC006 SNGM 6H-BRD-K54256913-10.0
Species: Homo sapiens
Database: Enrichr library LINCS L1000 Chem Pert
Set type: genes differentially expressed after treatment with a drug or compound
Resource: https://clue.io/

Up-regulated or higher (94):
- ADA (adenosine deaminase)
- ADCY9 (adenylate cyclase 9)
- ADRA1A (adrenoceptor alpha 1A)
- ALG12 (ALG12 alpha-1,6-mannosyltransferase)
- AMHR2 (anti-Mullerian hormone receptor type 2)
- ANAPC5 (anaphase promoting complex subunit 5)
- ANKRD27 (ankyrin repeat domain 27)
- APAF1 (apoptotic peptidase activating factor 1)
- ARAP2 (ArfGAP with RhoGAP domain, ankyrin repeat and PH domain 2)
- ARF6 (ARF GTPase 6)
- ARHGDIB (Rho GDP dissociation inhibitor beta)
- ARHGEF40 (Rho guanine nucleotide exchange factor 40)
- ARID4B (AT-rich interaction domain 4B)
- ARMC8 (armadillo repeat containing 8)
- ASB1 (ankyrin repeat and SOCS box containing 1)
- ATG9A (autophagy related 9A)
- ATP2B1 (ATPase plasma membrane Ca2+ transporting 1)
- ATP5MJ (ATP synthase membrane subunit j)
- ATP6V0B (ATPase H+ transporting V0 subunit b)
- BBS4 (Bardet-Biedl syndrome 4)
- BIN3 (bridging integrator 3)
- BIN3-IT1 (BIN3 intronic transcript 1)
- BTN3A1 (butyrophilin subfamily 3 member A1)
- C2CD2 (C2 calcium dependent domain containing 2)
- CACNA1I (calcium voltage-gated channel subunit alpha1 I)
- CCDC92 (coiled-coil domain containing 92)
- CCR1 (C-C motif chemokine receptor 1)
- CD24 (CD24 molecule)
- CD84 (CD84 molecule)
- CD86 (CD86 molecule)
- CDKL5 (cyclin dependent kinase like 5)
- CEP135 (centrosomal protein 135)
- CHD3 (chromodomain helicase DNA binding protein 3)
- CIC (capicua transcriptional repressor)
- CLDN9 (claudin 9)
- COCH (cochlin)
- COL5A1 (collagen type V alpha 1 chain)
- CPED1 (cadherin like and PC-esterase domain containing 1)
- CTRB2 (chymotrypsinogen B2)
- CYP1A2 (cytochrome P450 family 1 subfamily A member 2)
- CYP2A7P1 (cytochrome P450 family 2 subfamily A member 7 pseudogene 1)
- DAXX (death domain associated protein)
- DDB2 (damage specific DNA binding protein 2)
- DEGS1 (delta 4-desaturase, sphingolipid 1)
- DOCK6 (dedicator of cytokinesis 6)
- DSP (desmoplakin)
- EDA (ectodysplasin A)
- EHD2 (EH domain containing 2)
- ELK4 (ETS transcription factor ELK4)
- ELMO1 (engulfment and cell motility 1)
- ERLIN1 (ER lipid raft associated 1)
- FAM163A (family with sequence similarity 163 member A)
- FRMPD1 (FERM and PDZ domain containing 1)
- GFI1B (growth factor independent 1B transcriptional repressor)
- GLRX (glutaredoxin)
- GPATCH3 (G-patch domain containing 3)
- GPLD1 (glycosylphosphatidylinositol specific phospholipase D1)
- GRK3 (G protein-coupled receptor kinase 3)
- GTF2A1 (general transcription factor IIA subunit 1)
- GUCA2B (guanylate cyclase activator 2B)
- HAB1
- HFE (homeostatic iron regulator)
- HGF (hepatocyte growth factor)
- HNRNPL (heterogeneous nuclear ribonucleoprotein L)
- HROB (homologous recombination factor with OB-fold)
- IFT74 (intraflagellar transport 74)
- IGHM (immunoglobulin heavy constant mu)
- IL16 (interleukin 16)
- ITCH (itchy E3 ubiquitin protein ligase)
- ITGA4 (integrin subunit alpha 4)
- ITGB5 (integrin subunit beta 5)
- KAZALD1 (Kazal type serine peptidase inhibitor domain 1)
- KDR (kinase insert domain receptor)
- LSR (lipolysis stimulated lipoprotein receptor)
- MEIS3P1 (Meis homeobox 3 pseudogene 1)
- MLEC (malectin)
- MTMR7 (myotubularin related protein 7)
- NBR1 (NBR1 autophagy cargo receptor)
- NFKBIB (NFKB inhibitor beta)
- OXCT1 (3-oxoacid CoA-transferase 1)
- PIK3R3 (phosphoinositide-3-kinase regulatory subunit 3)
- PRKCI (protein kinase C iota)
- PRUNE1 (prune exopolyphosphatase 1)
- PSME2 (proteasome activator subunit 2)
- RPN1 (ribophorin I)
- STAT5B (signal transducer and activator of transcription 5B)
- SUGCT (succinyl-CoA:glutarate-CoA transferase)
- SYNRG (synergin gamma)
- TAPBPL (TAP binding protein like)
- TFDP1 (transcription factor Dp-1)
- THRA (thyroid hormone receptor alpha)
- TIMM22 (translocase of inner mitochondrial membrane 22)
- TJAP1 (tight junction associated protein 1)
- WASF3 (WASP family member 3)

Down-regulated or lower (63):
- ADGRE3 (adhesion G protein-coupled receptor E3)
- ALMS1 (ALMS1 centrosome and basal body associated protein)
- ANKMY1 (ankyrin repeat and MYND domain containing 1)
- ANKRA2 (ankyrin repeat family A member 2)
- ARMC9 (armadillo repeat containing 9)
- ASIC2 (acid sensing ion channel subunit 2)
- ASPH (aspartate beta-hydroxylase)
- ATF4 (activating transcription factor 4)
- ATXN2L (ataxin 2 like)
- BIN1 (bridging integrator 1)
- CACNG4 (calcium voltage-gated channel auxiliary subunit gamma 4)
- CACNG5 (calcium voltage-gated channel auxiliary subunit gamma 5)
- CAPN10 (calpain 10)
- CARMIL1 (capping protein regulator and myosin 1 linker 1)
- CCDC33 (coiled-coil domain containing 33)
- CCDC40 (coiled-coil domain 40 molecular ruler complex subunit)
- CD3E (CD3 epsilon subunit of T-cell receptor complex)
- CDKN1A (cyclin dependent kinase inhibitor 1A)
- CEP131 (centrosomal protein 131)
- CEP72 (centrosomal protein 72)
- CEP85 (centrosomal protein 85)
- CHI3L1 (chitinase 3 like 1)
- CPNE6 (copine 6)
- CR2 (complement C3d receptor 2)
- CREB1 (cAMP responsive element binding protein 1)
- CTBP2 (C-terminal binding protein 2)
- CTNND1 (catenin delta 1)
- CTTN (cortactin)
- CXCL9 (C-X-C motif chemokine ligand 9)
- CYP2A7 (cytochrome P450 family 2 subfamily A member 7)
- DTNB (dystrobrevin beta)
- EED (embryonic ectoderm development)
- FAT1 (FAT atypical cadherin 1)
- GGA2 (golgi associated, gamma adaptin ear containing, ARF binding protein 2)
- GH1 (growth hormone 1)
- GTSE1 (G2 and S-phase expressed 1)
- GUCY1A2 (guanylate cyclase 1 soluble subunit alpha 2)
- H4C4 (H4 clustered histone 4)
- HNRNPA3 (heterogeneous nuclear ribonucleoprotein A3)
- IARS2 (isoleucyl-tRNA synthetase 2, mitochondrial)
- IGFBP1 (insulin like growth factor binding protein 1)
- ITGA8 (integrin subunit alpha 8)
- KIR3DL1 (killer cell immunoglobulin like receptor, three Ig domains and long cytoplasmic tail 1)
- LLPH (LLP homolog, long-term synaptic facilitation factor)
- NFKBIA (NFKB inhibitor alpha)
- NPR2 (natriuretic peptide receptor 2)
- NPY (neuropeptide Y)
- NQO2 (N-ribosyldihydronicotinamide:quinone dehydrogenase 2)
- NR2E3 (nuclear receptor subfamily 2 group E member 3)
- OR10J1 (olfactory receptor family 10 subfamily J member 1)
- PGRMC1 (progesterone receptor membrane component 1)
- PLXDC1 (plexin domain containing 1)
- PLXNA1 (plexin A1)
- PMS2P3 (PMS1 homolog 2, mismatch repair system component pseudogene 3)
- PPIL2 (peptidylprolyl isomerase like 2)
- PPP1R14B (protein phosphatase 1 regulatory inhibitor subunit 14B)
- PPP4C (protein phosphatase 4 catalytic subunit)
- RUVBL1 (RuvB like AAA ATPase 1)
- SH3BP5 (SH3 domain binding protein 5)
- SLC38A6 (solute carrier family 38 member 6)
- SMNDC1 (survival motor neuron domain containing 1)
- VCAN (versican)
- ZNF232 (zinc finger protein 232)
